Organism: Homo sapiens
Source: Harmonizome dataset Tahoe Therapeutics Tahoe 100M Perturbation Atlas
Set type: drug perturbation
Association: gene-drug perturbation associations by differential expression of gene following drug perturbation
Measurement: gene expression by RNA-seq

Increased expression (100):
IGF2, C3, HIVEP2, SDC4, SVIL, FNDC3B, ABTB2, FN1, TF, AFDN, ZFAND3, ITGA2, IGF2BP2, GRB10, DTNA, DHRS2, MACF1, SMAD3, NRIP1, TOP1, TNS1, PSME4, PLCB1, JAK1, EEF2,
DSCAM, ANKRD10, DNAJB1, CAMTA1, ZEB1, FHIP1A, ERO1A, CCNY, NEDD4L, RALGAPA2, MKLN1, STRN3, KIAA1217, SLC41A2, PAWR, EPS8, QKI, ANKRD17, WAC, MRTFA, DIP2B, BCL2L1, MYO1B, ROBO1, ACSL5,
SAMD4A, BHLHE40, EPAS1, SPRED2, TNFRSF21, DIAPH1, MYH9, HSP90AA1, DENND5A, PPP6R3, ELL2, SHB, AGAP1, HSPA8, NFATC3, EIF4B, PPARD, SOD2, RBM19, KIF1B, EEF1A1, GAREM1, HSPH1, JMJD1C, SETD5,
SNX9, TRIO, ASXL1, NPTN, FBXO42, SESTD1, MTSS1, ABCA5, INSIG2, BCAR3, NFAT5, USP47, B4GALT5, RASA2, AFF1, TGFBR2, APLP2, LRRTM4, KMT2C, RANBP9, MYO5B, RALY, GRK3, ZNF292, SMURF2

Decreased expression (100):
- AKAP12 (A-kinase anchoring protein 12)
- EHBP1 (EH domain binding protein 1)
- APOA2 (apolipoprotein A2)
- SLC38A2 (solute carrier family 38 member 2)
- SERPINA3 (serpin family A member 3)
- CP (ceruloplasmin)
- ZBTB20 (zinc finger and BTB domain containing 20)
- MT2A (metallothionein 2A)
- MAML2 (mastermind like transcriptional coactivator 2)
- DST (dystonin)
- STAT1 (signal transducer and activator of transcription 1)
- NPAS2 (neuronal PAS domain protein 2)
- PLIN2 (perilipin 2)
- APOB (apolipoprotein B)
- ENO1 (enolase 1)
- MARCKS (myristoylated alanine rich protein kinase C substrate)
- DSPP (dentin sialophosphoprotein)
- TIMP1 (TIMP metallopeptidase inhibitor 1)
- SCD (stearoyl-CoA desaturase)
- GPC6 (glypican 6)
- VCL (vinculin)
- FRMD5 (FERM domain containing 5)
- TMSB10 (thymosin beta 10)
- HMGA1 (high mobility group AT-hook 1)
- FTL (ferritin light chain)
- RPLP1 (ribosomal protein lateral stalk subunit P1)
- IGFBP1 (insulin like growth factor binding protein 1)
- ITPR2 (inositol 1,4,5-trisphosphate receptor type 2)
- KRT18 (keratin 18)
- TM4SF1 (transmembrane 4 L six family member 1)
- TMEM123 (transmembrane protein 123)
- EML4 (EMAP like 4)
- PTCHD4 (patched domain containing 4)
- HSP90B1 (heat shock protein 90 beta family member 1)
- ROCK2 (Rho associated coiled-coil containing protein kinase 2)
- IFITM1 (interferon induced transmembrane protein 1)
- IFI6 (interferon alpha inducible protein 6)
- RPS24 (ribosomal protein S24)
- GMDS (GDP-mannose 4,6-dehydratase)
- SOX5 (SRY-box transcription factor 5)
- SCN9A (sodium voltage-gated channel alpha subunit 9)
- LYZ (lysozyme)
- ITGA1 (integrin subunit alpha 1)
- ASPH (aspartate beta-hydroxylase)
- LRMDA (leucine rich melanocyte differentiation associated)
- RPS27A (ribosomal protein S27a)
- RNF213 (ring finger protein 213)
- RIGI (RNA sensor RIG-I)
- GPC3 (glypican 3)
- MAGI2 (membrane associated guanylate kinase, WW and PDZ domain containing 2)
- APOE (apolipoprotein E)
- B2M (beta-2-microglobulin)
- STK39 (serine/threonine kinase 39)
- TPM4 (tropomyosin 4)
- RPS19 (ribosomal protein S19)
- PDE4D (phosphodiesterase 4D)
- RPLP2 (ribosomal protein lateral stalk subunit P2)
- S100A9 (S100 calcium binding protein A9)
- PLA2G2A (phospholipase A2 group IIA)
- EGR1 (early growth response 1)
- IER3 (immediate early response 3)
- RPS6 (ribosomal protein S6)
- RRBP1 (ribosome binding protein 1)
- HMGA2 (high mobility group AT-hook 2)
- PEG3 (paternally expressed 3)
- P4HA1 (prolyl 4-hydroxylase subunit alpha 1)
- SLC2A3 (solute carrier family 2 member 3)
- MX2 (MX dynamin like GTPase 2)
- ACSL4 (acyl-CoA synthetase long chain family member 4)
- AHNAK (AHNAK nucleoprotein)
- STK17A (serine/threonine kinase 17a)
- CALD1 (caldesmon 1)
- RPS29 (ribosomal protein S29)
- ACTG1 (actin gamma 1)
- APOA1 (apolipoprotein A1)
- C6orf62 (chromosome 6 open reading frame 62)
- ETFB (electron transfer flavoprotein subunit beta)
- TRIM26 (tripartite motif containing 26)
- TPT1 (tumor protein, translationally-controlled 1)
- HSPA5 (heat shock protein family A (Hsp70) member 5)
- ARHGAP18 (Rho GTPase activating protein 18)
- DOCK4 (dedicator of cytokinesis 4)
- UTRN (utrophin)
- ZMYND8 (zinc finger MYND-type containing 8)
- LDHA (lactate dehydrogenase A)
- CALM2 (calmodulin 2)
- FKTN (fukutin)
- PKM (pyruvate kinase M1/2)
- HNRNPU (heterogeneous nuclear ribonucleoprotein U)
- NAP1L1 (nucleosome assembly protein 1 like 1)
- LAMA4 (laminin subunit alpha 4)
- RPL23 (ribosomal protein L23)
- PEG10 (paternally expressed 10)
- RPS23 (ribosomal protein S23)
- NPR2 (natriuretic peptide receptor 2)
- RERE (arginine-glutamic acid dipeptide repeats)
- FILIP1L (filamin A interacting protein 1 like)
- KRT19 (keratin 19)
- RPL34 (ribosomal protein L34)
- TAX1BP1 (Tax1 binding protein 1)

Gene set: Capivasertib_HepG2/C3A
Capivasertib perturbation in HepG2/C3A cell line (Tahoe Therapeutics)
